Organism: Homo sapiens
Source: Harmonizome dataset LINCS L1000 CMAP CRISPR Knockout Consensus Signatures
Set type: gene perturbation
Association: gene-gene associations by differential expression of gene A following perturbation of gene B
Measurement: gene expression by L1000 assay

Increased expression (250):
LXN, CSTA, BEX1, WFDC2, GJA1, NME4, CDH1, CXADR, OLFM1, CXCL14, SORD, FCGBP, SELENBP1, SCGB2A1, ARMCX2, EPCAM, GCA, DHDDS, CEP15, MATN2, GALNT6, OLFM4, RHOB, NTS, ESR1,
STK10, KCNJ16, S100A8, LYZ, SNAP25, LY75, CYB5A, LMO3, AHSP, ERLIN2, AQP1, MARCKSL1, LTA4H, TCIM, ACKR3, MNDA, SCGB1D2, BCL11A, ABLIM1, LTB, NETO2, PARM1, PYCARD, MSMO1, CRABP2,
CDKN1B, MPZL2, TACSTD2, PLEKHF2, NRIP3, TUBB2A, MT1X, DNAJC12, SLC30A1, LSM5, ST6GAL1, OAT, RGS10, ME2, MT1E, HOXD1, MT1H, EPHA4, ARNT2, ASRGL1, BCL2A1, BBOX1, KRT1, XK, QPCT,
MMP9, PTK2, GAL, CD44, CPE, SORL1, SLC22A4, SLC6A14, BPHL, PITPNC1, USP10, PRPF4, SYBU, SALL2, ADD3, ANOS1, CD40, RFC5, TBC1D9, CDC42EP4, SPARCL1, SELENOW, MT1G, LEFTY1, UCP2,
SPON1, CST3, ZBTB20, MREG, CEACAM5, NME5, NOX1, RASGRP1, RGCC, GINS1, ZNF331, SELL, ASCL1, SLC5A6, SCGB2A2, MTARC1, TXNDC9, PRDX2, CDH3, SLC25A37, TYROBP, SGCG, CDS1, QDPR, FAM13A,
ID4, VTCN1, NQO2, TLCD3A, KRT2, CD83, CEP68, CKS2, SUSD4, HILPDA, CES3, CYP4B1, PLA2G4A, SLC6A8, ACAT2, LYRM1, COG2, TSPAN13, MUC2, RNF138, GRB7, SPINT2, TMEM231, CETN2, TRMT5,
SRGN, NIT2, POLR3G, BMX, MT1HL1, SOX9, USP3, CASP1, SMARCA1, GALNT7, S100A9, EPB41L4B, IKBKE, SLC4A1, ATP10D, CDC42, NEBL, UCHL1, ACSBG1, CRYM, ACOT13, NEFH, GALC, ALAS2, LTF,
RXYLT1, CLU, TRH, MB, TDP2, PGAP3, HBB, DNMT3A, CLCA1, ZNF721, ALDH5A1, PCSK1, BAG1, RPS4Y1, SPINK4, STEAP1, VWA5A, MT1F, PPA2, CA12, TOM1L1, HMBS, MRS2, TNC, WFDC1,
EPHX2, SIRT5, DNAJA3, FKBP4, RLIG1, PON2, PLPBP, HMGCS1, FRAT2, GPA33, S100B, TFDP1, CXCL10, CXCL9, MYCL, PBK, CIAO3, ARL4A, PTPRK, P2RY13, ASB13, PLA2G12A, SHTN1, RAB32, PWP1,
EPB42, INSM1, CAND1, TSPAN12, CRABP1, MXI1, DYNLT3, IMPACT, ROBO1, SRI, LORICRIN, RPA3, CEACAM6, TRIM22, IL13RA1, ABHD10, NUP37, CLCN3, FLRT3, SLC25A15, PDGFRL, ANG, ARL2BP, TRAPPC2L, DIAPH2

Decreased expression (248):
CHP1 NEAT1 MEF2C AKR1C2 TNNC1 KLHL41 AKR1B10 DKK1 CKM MYL1 PDE4DIP LMNA MCOLN1 MYBPC1 ACTA1 S100P AKR1C1 SLIT2 SRC F13A1 IL13RA2 TDO2 RTN2 H1-0 MYL2
SLC38A1 SNAI2 SLN MAGEA3 IKZF1 ALDH1A3 TNNC2 SPINK1 TTN TSPAN8 PIEZO2 MAGEA12 PCDH9 HMGCS2 KLF5 MYL11 ECM1 COQ8A TRIB3 AKR1C3 FAM30A TWIST1 TPBG QPRT TNNI2
CLIC3 SPRY2 EPS8L2 ZEB2 ENPP2 TPM3 DDR2 LAMA2 ITGB4 GOLT1B DYNLL1 TNNI1 RAB40B ABAT MYOT GNAS RCAN1 TLE4 MBL2 POU2AF1 CSRP3 MET AMDHD2 MN1 IGHMBP2
COL6A3 TCF4 CD9 CLIC5 PPARG FKBP11 ALDOB MPRIP NR2F1 EREG PDGFRA ANK2 GSN ACTN4 AKR1B1 MOXD1 TARP ANO1 PRKCA PKIA ITGBL1 RGS4 CXCL13 CDA SERPINB5
KLF4 HOXC6 ENO3 ANPEP EGR2 PLXNB2 FOXD1 PSCA GNAI1 POLDIP2 INAVA PTN HSPH1 ATP2A1 SF3B4 MUC5B CCND1 RFTN1 SIRT3 CD70 GOT1 PDLIM5 RBM34 ANXA5 MMP2
MGLL MAGED1 ABCG1 C1R MYH2 KRT17 RB1 ABCC3 HSD17B2 COL6A1 ARL6IP5 TGFB1 BAG2 F3 CCL21 NDUFV1 ATF4 STAT4 PRDX1 C21orf91 NPY AGR2 MYOZ2 DMTF1 STIP1
ETS2 SYNM GLS XIC CRP KRT14 MICALL1 ZFHX4 MAGEA1 VEGFC RELB FBN1 CLGN SHMT2 GBA1LP CBX6 LIF SLCO4A1 WIF1 DNAJC3 OLFML2B SASH3 ZIC1 SIM2 ID2
LGALS3BP DPYSL2 LAMB3 LGALS4 DUSP5 DCN DAPK1 INPP4B CCN2 C9 CTSA COX8A PRSS3 BIN1 BLNK COLEC12 LPIN1 PRR16 DHRS2 ACADVL CYP2E1 DNAJC4 SH3TC1 TARS1 RABGAP1L
GNMT ISLR SMPX AP1S2 MAPKBP1 UGT2B4 ZMAT3 KANK2 EGR1 TOMM34 SF3B2 FXYD5 DPYD IL7R PRSS8 DST THBS2 IL6ST YWHAB SASH1 AKAP13 FOSL1 TNFRSF17 ATP8A1 COL6A2
PLD3 CYP2C18 USP47 MMP19 YBX3 CCDC69 ACTC1 ZNF365 PRKCH ATP5PF TM4SF4 EPHA2 DNM1L TMEM259 PKM CTDSPL TSC22D2 CFH FKBP2 CYP2C9 DUSP6 NDUFS8 ANKRD12

Gene set: DARS2
aspartyl-tRNA synthetase 2, mitochondrial. The protein encoded by this gene belongs to the class-II aminoacyl-tRNA synthetase family. It is a mitochondrial enzyme that specifically aminoacylates aspartyl-tRNA. Mutations in this gene are associated with leukoencephalopathy with brainstem and spinal cord involvement and lactate elevation (LBSL). [provided by RefSeq, Nov 2009] (NCBI Entrez Gene Database, 55157)
Link: https://ncbi.nlm.nih.gov/gene/55157
